Organism: Homo sapiens
Source: Enrichr library LINCS L1000 Chem Pert Consensus Sigs
Set type: genes differentially expressed after treatment with a drug or compound
Resource: https://maayanlab.cloud/sigcom-lincs/#/Download

Up-regulated or higher (250):
OLFM1, CEACAM5, ACKR3, CYBA, TENT5A, INSM1, IDH2, GLUL, NID2, IGF1, MGP, CEACAM6, PLA2G2A, CYCS, FOXO4, PCSK1, BSG, TSKU, HSPB8, CTSG, CA12, CXCL9, CCNF, CD8A, IVNS1ABP,
CEBPD, TNFAIP6, FABP5, ISCA1, PGAM1, CCL8, CEACAM1, BAG1, ATP1B3, NR4A2, UQCRH, COL14A1, CCNH, PITPNC1, MT1F, CCL19, GPX3, NDUFV2, IGFBP5, C1R, PLPP1, PTPRD, SMPDL3A, MAP2K6, SERPING1,
NDUFA1, SLC19A2, TGIF1, SLC44A4, CXCL1, DEFB1, ABL1, HSPA2, CTSH, PDE4B, PDE4D, CTSC, LXN, CSGALNACT1, MT1G, PDGFRL, ENPP2, C1GALT1C1, SERPINF1, GNG11, IFITM1, TGFBR3, SPARCL1, NTS, GABARAPL1,
GPRASP1, EMC7, TMEM59, SERPINA3, STOM, IL1R1, NFIL3, GNAL, ID1, TFPI2, HES1, CST7, MT1M, PTP4A1, DNAJB9, ATP1B1, UBE2S, MMP9, SFRP1, ID3, QPCT, NNMT, VCAM1, PLK1, THBD,
S100P, RARRES1, GAS1, DCN, S100A9, GGH, CXCL5, CYP1B1, SELENOP, CALR, AURKA, CXCL8, CPB1, LYPD3, ACTG2, ATP2A3, AQP1, JARID2, TBX3, FKBP11, ZNF331, CFH, DDX10, CPS1, IGFBP4,
CREM, PBX1, PLVAP, SRGN, CXCL6, PDGFD, TSPAN13, TMEM45A, CXCL12, ADIRF, UBE2C, FGB, GAPDH, DNAJC12, SLC39A6, CCL2, IGF1R, PCK1, SLC27A2, CCNA2, GJA1, SEMA4C, AREG, RIDA, TMEM176B,
CXCL14, AQP3, MAPKAPK2, C1S, SLC39A8, S100A8, CDK1, GPNMB, CLU, BSCL2, FTO, OLFM4, STC1, SYT1, KRT13, GLA, LYZ, HSD11B1, APOD, TDO2, IMPA2, CPE, KRT5, ABCA8, PENK,
RARRES2, MMP12, TCIM, CXCL2, COL15A1, CHSY1, SLC1A1, CD36, CXCL3, CADPS2, UGCG, PRDX2, PDE10A, SELENBP1, HNMT, TESC, SIK1, LUM, ADAMTS5, FYN, ID4, TOX3, SOX4, TBC1D4, CFD,
GCH1, GPX2, AGTR1, FOSL2, GMNN, PDZRN3, STK26, NR4A3, TCN1, NKG7, HMGB3, RHOBTB3, NAMPT, NPY1R, TOP2A, TGFB3, TFF1, PTGES, PLEK, CHGB, ROBO1, TMEM176A, CNN1, HOXA10, PDE1A,
SPTSSA, DCXR, SSR4, CGA, CD200, PLPP3, CXCL13, SINHCAF, ACAT1, FRZB, TARP, GPM6B, EPHX1, GZMB, LTF, CRABP2, TECR, CFB, DUSP4, SDC2, LPAR6, BCL3, CCL20, IL6, SERPINI1

Down-regulated or lower (241):
ABLIM1, ACTR10, ADM, AHNAK, AHNAK2, ALCAM, ALDH1A3, AMIGO2, ANXA1, ANXA11, ANXA3, AP1S2, APOBEC3B, ARHGAP22, ARHGAP29, ARHGEF2, ASAP2, ASNS, ATF3, AXL, BCL2L1, BHLHE41, CAPN2, CARD10, CAV1,
CAV2, CAVIN1, CBS, CCDC92, CCN2, CCND1, CD151, CD52, CD9, CDC42EP3, CDH13, CEBPG, CHAC1, CHIC2, CLIP2, COL11A1, CRYBG1, CX3CR1, DDIT3, DDIT4, DEPP1, DHRS2, DKK1, DKK3, DLC1,
DNAJB1, DNAJB2, DPYSL3, DUSP14, DUSP3, DUSP6, EIF1AY, ELK3, EMP1, ENC1, ENOPH1, ETS1, FABP7, FADS3, FHL2, FJX1, FLG, FN1, FOLR1, FOSL1, FOXD1, FXYD5, GADD45A, GADD45B, GPRC5A,
GSDME, HACD1, HAPLN1, HDAC9, HERPUD1, HIP1, HMGA2, HMGCS1, HMOX1, HOMER3, HOXB6, HPCAL1, HSPA1A, HSPA6, HSPA8, IER2, IER5, IFNGR2, IGF2BP2, IGF2BP3, IRAK1, ITGA3, ITGBL1, ITPR3, JCAD,
JUN, KCTD12, KDM5D, KIF1A, KLF6, KLK10, KLK5, KRCC1, KRT18, KRT34, KRT7, LAMB3, LAMC2, LIMS1, LPIN1, LRRC15, LSS, LTBP2, LY96, LYPD1, MACF1, MAP3K7CL, MAP4K4, MAP7D1, MAPK1,
MET, MGAT4B, MGLL, MICAL2, MICALL1, MSLN, MTHFD2, MUC16, MYBL1, MYLK, NBPF10, NECAP2, NEDD4, NET1, NOTCH2, NT5E, NUPR1, NVL, OSBPL3, OXTR, P2RX4, PARP12, PCK2, PDGFC, PDLIM2,
PEA15, PEG10, PHLDA2, PLA2G15, PLAAT3, PLAU, PLCB3, PLCE1, PLXNA1, PMAIP1, PNMA1, POPDC3, PPP1R15A, PRKCA, PSAT1, PSG5, PTP4A3, PTTG1IP, PTX3, PXDC1, PXDN, PXN, RAB3B, RAD23B, RASA1,
RBMS1, RFTN1, RGS20, RGS4, RHOC, RPS4Y1, RPS6KA2, RRAS2, RTN4, S100A10, S100A2, SAMD4A, SCD, SCGB1A1, SEL1L3, SERPINE1, SERTAD2, SFTPA2, SFTPB, SFTPC, SFTPD, SIRT3, SLC20A1, SLC2A6, SLC34A2,
SLC7A11, SLCO1B3, SMURF2, SORBS3, SORL1, SOX11, SPAG16, SPATS2L, SQLE, SQSTM1, STC2, STEAP3, STX1A, SYNC, TAGLN2, TAOK3, TBC1D2, TCEA1, TGFB1I1, TKT, TM4SF1, TMBIM1, TNFRSF12A, TNIP1, TNNC1,
TNNT1, TNS3, TP53I3, TRIB3, TRIM22, TRIM68, TSC22D3, TXNRD1, UPP1, USP9Y, VCL, WNT5B, ZBED2, ZFP36L1, ZMAT3, ZMIZ1

Gene list: Forskolin
